Gene list: CPC017 HEPG2 6H-ub 165 fumarate-10.0
Species: Homo sapiens
Database: Enrichr library LINCS L1000 Chem Pert
Set type: genes differentially expressed after treatment with a drug or compound
Resource: https://clue.io/

Up-regulated or higher (27):
ATP6V0E1, BAG3, CCDC81, CCHCR1, CDH2, CMAS, CPNE6, ELOC, ERG, FBRS, GLRX, GORASP2, HEG1, HTR3A, KIF5B, LAMB4, LTA, MRPS2, NOL7, OPRM1, PKLR, PLEKHH3, RREB1, SLC25A16, SLC26A1,
TMT1A, USP22

Down-regulated or lower (34):
ABCC5, AFF1, ALPG, AQP7, ATG3, ATP6V0A1, BEX4, CFAP68, CHD3, CHP2, CLIP1, COL4A3, CPNE6, DHRS2, DNAH17, DOCK6, EIF2S2, EPHA7, ERBIN, HTR1D, HTT, IDS, IFT81, ITGA1, LMO4,
PPAN, PRAME, PWP1, RBCK1, RENBP, SLC66A2, TOMM70, UBR7, ULK2
